# A549 ZILEUTON 10UM 24H

Organism: Homo sapiens
Source: Enrichr library Sciplex Drug Perturbation Signatures 2025
Set type: genes differentially expressed after treatment with a drug or compound
Resource: https://jaspar.elixir.no/

Up-regulated or higher (500):
ABHD18, ABLIM1, ABTB2, ABTB3, ACACA, ACBD6, ACLY, ACSL3, ACTG1, ADAM9, ADD2, AFF1, AGPS, AGR2, AGTPBP1, AHCY, AHNAK2, AKAP9, AKR1C1, AKR1C2, AKR1C3, ALDH1A1, ALDH3A1, ALPK2, ANAPC5,
ANKMY1, ANKRD18A, ANO10, ANXA1, ANXA2, AOPEP, AP1M1, AP3B1, ARHGAP35, ARL6IP1, ARL6IP5, ARMH1, ARPC5, ARSD, ARTN, ATAD2, ATP2A2, ATP6V0A1, ATP8B1, ATRX, ATXN10, BABAM2, BBX, BCAP29, BCL2L1,
BICD2, BIRC6, BPTF, C2CD3, CA12, CALD1, CALM2, CAMK2D, CAMSAP2, CANX, CAPNS1, CBR1, CBR4, CCAR1, CCDC88A, CCND3, CCNJL, CCT4, CCT5, CD151, CD63, CD99L2, CDC42SE2, CDK12, CDK6,
CEACAM6, CENPE, CENPF, CEP290, CEP55, CEP89, CHCHD3, CHD9, CHST11, CHUK, CLASP2, CLDN2, CLU, CMC1, CNOT1, COL4A3, COL4A4, CPEB2, CPEB4, CTDSPL2, CTNNB1, CUEDC1, CXXC1, CYP24A1, CYP4F11,
CYTH1, CYTH3, DARS1, DCAF7, DCLK2, DDRGK1, DDX5, DDX6, DENND1A, DHX8, DLG1, DNAJA2, DNMBP, DOCK5, DOCK6, DRAP1, DSCAM, DST, DTYMK, DYNC1H1, DZIP3, EBF1, ECE1, EDN1, EHMT1,
EI24, EIF4A3, EIF4E, EIF4G1, EIF4G2, ELOVL6, EMC10, ENAH, EPB41, EPB41L1, EPB41L4A, EPN1, EPRS1, EREG, EXOC4, EXOC6, EXOC6B, FADS2, FAM120A, FAM193A, FBN2, FBXO11, FBXO16, FBXO22, FBXO36,
FCHSD2, FEZ2, FGD6, FLNA, FLNB, FMN1, FOXJ3, FRK, FRMD8, FRS2, FRYL, FTL, FUBP1, G3BP2, GABRB3, GALNT10, GAN, GART, GCLM, GCNT2, GCNT3, GLS2, GNAI1, GNB1, GNG12,
GNPDA1, GOLGA4, GOLGB1, GPD2, GPRIN3, GSK3B, GTF2H1, GTF2I, GULP1, H2AZ2, HAVCR1, HCFC1, HECTD2, HECW1, HMGCS1, HMGN3, HMMR, HNF1A, HNRNPR, HOOK3, HPCAL1, HSP90AA1, HSP90AB1, HSP90B1, HSPA5,
HSPB1, IER5L, IGFBP4, IGSF1, IGSF3, INF2, INTS2, INVS, IPO8, IQGAP1, ISG20L2, ITGB4, ITM2B, ITPRID2, JAK1, KANSL1, KCMF1, KDELR1, KDM2A, KDM4C, KDM5A, KIAA0319, KIF4A, KITLG, KLHL22,
KLHL5, KMT2A, KMT2C, KPNA1, KPNA4, KRT18, KRT19, KRT7, KRT8, LACTB2, LAMC1, LAMTOR1, LCOR, LGALS3BP, LGR4, LRIG1, MACF1, MAGI3, MAGT1, MAML3, MAP3K2, MAP4, MAP4K3, MAP7, MAPRE2,
MBD4, MBNL1, MBOAT7, MDM2, MEGF9, MEIS2, METAP2, MLLT10, MLXIP, MRPL13, MRTFA, MSH3, MSRB3, MTA3, MUSK, MYH10, MYL6, MYO1B, MYO1E, MYOF, NAA15, NAA35, NAMPT, NAP1L4, NCAPG2,
NEDD9, NFATC3, NFIA, NFIB, NIPBL, NOP58, NPEPPS, NQO1, NR3C1, NRCAM, NRIP1, NSD1, NT5DC1, NUMA1, NUP155, ODF2L, ORMDL2, OSBPL1A, OSBPL3, P3H2, PABPC1, PACSIN2, PALLD, PAPPA, PARD3,
PBX1, PCNX2, PCSK1N, PDE1C, PDE4D, PDE6D, PDGFD, PDSS2, PDXK, PEBP1, PFKFB3, PFKP, PFN1, PGAP1, PHF20L1, PHF3, PHKB, PILRA, PLCH1, PLD5, PLEKHA5, POLE, POLR1A, POLR2A, POLR2L,
POM121, POTEF, PPM1D, PPM1H, PPP2R5E, PPP3CA, PRAG1, PRDX5, PRKAA1, PRKCE, PROCR, PRPF40A, PRRC2C, PSD3, PSEN1, PSMA7, PSMB6, PSMD1, PSME4, PTBP3, PTGES2, PTPN4, PTPRJ, RAB10, RAI14,
RALY, RBM20, RBM47, RCOR3, RFX7, RGS3, RIOX2, RIPK2, RNASE3, RNF10, RNF115, RNF13, RNF19A, ROCK1, ROCK2, RPL11, RPL12, RPL15, RPL23A, RPL32, RPL34, RPL37A, RPL8, RPLP1, RPS2,
RSL24D1, RTCB, S100A10, S100A6, SAMD4B, SAMD5, SAMHD1, SANBR, SEC31A, SENP2, SENP5, SERPINE1, SEZ6L2, SIL1, SIPA1L3, SKA2, SLC11A2, SLC25A16, SLC2A1, SLC31A1, SLC35F3, SLC38A6, SLC3A2, SLC41A2, SLC7A11,
SLC7A5, SMAD3, SNAPC4, SNX4, SOS1, SPIRE1, SPPL2A, SPPL3, SPTBN1, SREK1, SRMS, SRPK1, SRSF3, SSH2, SSRP1, STIP1, STXBP1, STXBP4, SUPT6H, SWAP70, SYT1, TACC1, TAF7, TAOK1, TARBP1,
TAX1BP1, TBC1D14, TBC1D9, TEAD1, TFAP2A, TFB1M, TFCP2, TGOLN2, TLE4, TLK1, TLR6, TMBIM6, TMEM131, TMEM156, TMEM245, TMEM260, TMEM267, TMEM63B, TMSB10, TNFAIP8, TNKS, TNS3, TOP2A, TOR1AIP1, TRAM1,
TRIM44, TRIM56, TRIP12, TRMT61B, TSG101, TTC27, TUBA1B, TUBB6, TXN2, TXNRD1, UBAP1, UBC, UBE2D3, UBE2H, UBL4A, UGDH, UGGT1, UNKL, UQCRFS1, USP32, USP9X, UTY, VEZT, VGLL4, VMP1,
VOPP1, VPS13C, VPS53, WDR72, WNK1, WWP2, XPO1, XRN2, YAP1, YTHDC2, YWHAZ, YY1, ZBTB38, ZBTB44, ZC3H3, ZC3H4, ZC3H8, ZDHHC6, ZMIZ1, ZNF146, ZNF281, ZNF484, ZNF609, ZSCAN5A, ZSWIM6

Down-regulated or lower (500):
PHACTR2, CRK, CNTN1, WDFY3, ZEB1, LRP5, MRTFB, XPNPEP3, SENP6, KIF1C, UCHL1, FOXP1, SLC30A5, PKM, KDM7A, ABL1, DIS3L2, DNAJC2, EIF2AK2, CEMIP, EPN2, CARNMT1, CNOT4, TNRC6B, MACROD2,
FBXL20, YBX3, SPRED2, RPS24, NHS, WDR59, SEC23A, RABGAP1L, HSDL2, TBCA, SCD, ELF2, LRBA, FUT8, GLG1, TMEM123, INTS4, SLC22A23, RPL37, TKT, CLIP2, SH3PXD2A, PRICKLE2, ADD3, RBFOX3,
MAP3K20, GCLC, GOLM1, PPRC1, SEC13, VDAC2, IGF2BP3, PLEC, PTPRG, VTI1A, ABCC1, UTP6, WWTR1, ARID1B, PHTF2, KLF3, ARID2, RPS19, ZNF644, IGF2BP2, ENOSF1, AGO2, YIPF4, MAP2K2, MYO9A,
KYNU, ATE1, IPO9, DCAF6, CPT1A, EIF1, TMED10, SERPINA2, CHGB, CSGALNACT1, HERC1, PLCB4, TASOR2, LDLRAD3, THRB, UBTF, NT5C3A, AKAP12, PTRH2, FSTL4, SLC25A2, FGFR1, NRBP1, ABCC3, MORF4L1,
INTS6, AAGAB, RNASE12, TMED3, KHSRP, GEMIN5, KLF7, PCDH9, INTS8, GSE1, ZNF704, HDLBP, PPIB, SMG1, MAPKAP1, HGD, NHP2, SPNS1, UPF3B, KANK1, LITAF, CYP2S1, PYGO1, POC1B, CDC42BPA,
R3HDM1, SOD2, TESC, PLD3, MLKL, EPS8, CYBA, ZBTB4, SDF4, HIP1, SLC6A16, TFPI, BSG, SSH1, SLMAP, GPCPD1, PTGES3, OSBPL10, GAPDH, TOM1L1, RAB2A, NAP1L1, HDAC4, BRIP1, CP,
TTC28, TRIM27, METTL16, AMIGO2, ITPR2, THSD4, SLC39A11, ZFAND6, SEL1L, ARMH3, FBXO17, ITGA2, UBR1, RPL29, CNTNAP3B, CUX1, FAM120B, ROBO1, ATF7IP2, R3HDM2, SND1, TOPBP1, PDE8A, SMAD2, MAVS,
ZFYVE9, ELL2, RBM6, FARP1, KNL1, MYEF2, CYB5B, TBL1XR1, PHLPP1, MYBBP1A, DUSP16, TCF25, DCBLD2, NCOA7, KIF13A, LSM14A, OPHN1, RTN4, NOL10, DOP1B, DHX29, MTUS1, STX6, UBE2G1, PCMTD1,
BMPR1B, SDCCAG8, PEAK1, TBC1D1, PCCA, TATDN1, STRN3, PIP5K1A, IARS1, SREBF2, PROC, CTBP2, FILIP1, FAM107B, CACNA1D, CIP2A, CDHR3, KIF13B, GALNT15, IMMP2L, FHIT, SUMF1, CCDC47, GRID1, CDCA2,
TP53, ANKS3, PDLIM5, SLC23A1, WDHD1, ARHGAP11B, XIAP, ZCCHC7, PCYOX1, SLA2, QRICH1, ERBIN, COG4, GEN1, TGFB1, MAP3K14, TBC1D8, PROS1, CADM2, DNAJC11, EVA1C, BCAS3, SHANK2, PRPF3, FCGBP,
OLA1, PDE7B, SEMA4B, KCTD1, PRKCA, PACS2, ATP5MC2, CD81, ST6GAL2, KCNT2, VPS54, DENND5B, EVI5, ADIPOR2, EHBP1, CS, TM9SF4, MKLN1, DNAJC3, CERS6, ARIH1, TBC1D16, KIF11, ANO6, CSNK2A2,
GOLM2, FYCO1, SOAT1, ATXN2, AUTS2, TASP1, MASTL, HSPA9, ZBTB20, IGFBP3, ARHGAP5, TECPR2, LPGAT1, MYO5A, NKTR, FAM13B, GPX2, PRKDC, TRIM13, RAPH1, NBEA, MYO18A, ATP2B1, THSD7A, PAQR5,
TNPO1, TTC17, ERC1, RAD18, PHKA2, CRTC3, RHPN2, HLCS, BAIAP2L1, TPR, COG7, PLS1, PUS7, ANKRD44, ACOX1, SLC38A2, USP34, FARS2, NF1, STIM1, GRN, STOX2, UTRN, CYSTM1, PHB2,
CD44, ZMYM2, NRG1, HNRNPU, AKAP13, ARHGAP26, CCNY, ADCY8, BICDL1, SFSWAP, D2HGDH, DNM1, AVL9, TBL1X, PHF21A, PPP2R2A, FMNL2, C1S, GIT1, SLC12A2, TMOD3, SEMA3C, PLA2G4A, PCDHB16, NEBL,
FLRT3, SNU13, RFWD3, PDIA5, RICTOR, CCNI, PHC3, LMNB2, CHID1, PKN2, CD55, GSPT1, ARL5B, PTK2, PRPF8, DNAJC1, GMDS, C5, GNPTAB, VRK3, TCEA1, RALGAPA1, SPATS2, DPEP2, ATXN1,
LANCL1, FNDC3B, LYPLA1, CCDC91, DOCK1, MCM4, RAP1GAP2, NINL, TRAF3, NEDD4L, PDE4B, JMJD1C, RPS13, LRRFIP2, NCOA2, CARS1, ADNP, ITSN1, PDK4, RABGAP1, ABI2, TANC2, RDH11, PCSK6, P4HB,
SLC7A1, SPG7, GRAMD1A, SNRPB, SMARCA4, SFXN5, ELP4, MRC2, GNAQ, RALGAPB, TGFBR2, SMYD3, SRSF4, RPS6KA3, FGB, RPH3AL, FRMD3, SBNO1, RAD23B, EIF2AK1, MCU, GLYR1, GTF3C2, RAPGEF1, ZSWIM7,
GPRC5A, PAXBP1, CALU, PCGF6, TAFA5, SDAD1, GRIN2D, LARGE1, NFE2L2, NSD2, PAN3, GLE1, ARHGEF28, PDE10A, STAG2, HDAC8, TC2N, CTSL, HOMER2, PLAA, TNPO2, TBCE, ABHD3, LRP8, MUC5B,
SCAI, EZR, RERE, EFNA5, AIG1, MYADM, FANCA, GATAD1, ABCC4, TNFRSF1A, TNKS2, PECR, LIPH, TBC1D4, ATP1B1, ITGB5, CARMIL1, WWOX, ATP6V0E1, CST3, SH3D19, HS2ST1, UBASH3B, CACNA2D1, AKAP1,
ECD, NFATC2IP, STOM, PAPSS2, MVP, UBE2O, NIPSNAP2, LRMDA, PPP1R9A, FGA, CTNNA1, PMEPA1, CNTNAP3, PHGDH, PPP6R2, EPAS1, NHSL1, USP25, SYMPK, EML4, NOL9, HIF1A, RNF145, GRAMD1B, SLC16A4
